Organism: Homo sapiens
Source: Enrichr library LINCS L1000 Chem Pert
Set type: genes differentially expressed after treatment with a drug or compound
Resource: https://clue.io/

Up-regulated or higher (54):
NR0B2, ADCY2, HNRNPR, ZNF83, CEP76, NR3C1, CENPQ, PRDM10, ATP6V0A1, ASAP2, AFF1, TAF1A, FERMT2, PSMD10, ARFGAP1, HMOX1, SLC27A3, ZNF862, CAPN9, KAZN, NR0B1, B4GALT1, UCP3, BAX, CLPX,
CYP4A11, BCL10, MEAK7, EI24, BCKDK, TAX1BP1, NCAPD2, ACAA2, AURKA, AMDHD2, ADCK2, ACTB, ABI2, BPIFA1, AQP1, IMPDH1, ARID4B, MFNG, ZNF821, HLA-DRA, ALDH3A2, EHBP1, ISG20, RAD50, CACYBP,
PAFAH1B3, CMAS, FAM131B, NCKAP1

Down-regulated or lower (30):
AK2, AP1M2, ATP6V0E1, BEX4, BGN, BMP3, CCDC92, CCNC, CCZ1, CHML, COL11A1, COL16A1, CRB1, CYFIP1, HCN2, IGF2R, IL6ST, ISL1, KHSRP, KNG1, MAP4K5, NFIB, NOC2L, PCM1, PPP1R9A,
PPP2R5A, RAB11FIP2, RPAP1, SMARCA4, UBE2L6

Gene list: CPC007 A375 24H-BRD-K93443135-10.0
